Organism: Homo sapiens
Source: Enrichr library LINCS L1000 Chem Pert
Set type: genes differentially expressed after treatment with a drug or compound
Resource: https://clue.io/

Up-regulated or higher (34):
TSPYL5, SCGB2A1, SCGB1D2, MMP1, HSPA1A, AMFR, WNT5A, ASRGL1, MAOB, PENK, NME4, MTSS1, CXCL12, ITM2A, RHOBTB3, MN1, AGL, RHOB, GMPR, DEPTOR, FTH1, PRAME, RPS27L, MAN1A1, CEMIP,
STOM, SRSF6, KRT19, CD40, LOC100272216, IGFBP2, PDCD6, NXN, IRS2

Down-regulated or lower (60):
- ABCC3 (ATP binding cassette subfamily C member 3)
- AKR1C1 (aldo-keto reductase family 1 member C1)
- AKR1C2 (aldo-keto reductase family 1 member C2)
- ALOX5AP (arachidonate 5-lipoxygenase activating protein)
- AMIGO2 (adhesion molecule with Ig like domain 2)
- ANXA5 (annexin A5)
- AREG (amphiregulin)
- ARHGDIB (Rho GDP dissociation inhibitor beta)
- ASPN (asporin)
- BCHE (butyrylcholinesterase)
- CCND1 (cyclin D1)
- CD14 (CD14 molecule)
- CD302 (CD302 molecule)
- CD36 (CD36 molecule (CD36 blood group))
- CD52 (CD52 molecule)
- CREB1 (cAMP responsive element binding protein 1)
- CX3CR1 (C-X3-C motif chemokine receptor 1)
- DICER1 (dicer 1, ribonuclease III)
- DKK1 (dickkopf Wnt signaling pathway inhibitor 1)
- DUSP6 (dual specificity phosphatase 6)
- EFNB2 (ephrin B2)
- EGR3 (early growth response 3)
- ELK3 (ETS transcription factor ELK3)
- EMP1 (epithelial membrane protein 1)
- ENC1 (ectodermal-neural cortex 1)
- EREG (epiregulin)
- F2RL1 (F2R like trypsin receptor 1)
- FABP4 (fatty acid binding protein 4)
- FBN2 (fibrillin 2)
- FOSL1 (FOS like 1, AP-1 transcription factor subunit)
- GASK1B (golgi associated kinase 1B)
- GLIPR1 (GLI pathogenesis related 1)
- HMGA2 (high mobility group AT-hook 2)
- IER3 (immediate early response 3)
- IGF2BP3 (insulin like growth factor 2 mRNA binding protein 3)
- JUN (Jun proto-oncogene, AP-1 transcription factor subunit)
- KLF10 (KLF transcription factor 10)
- LRRC17 (leucine rich repeat containing 17)
- MET (MET proto-oncogene, receptor tyrosine kinase)
- MYC (MYC proto-oncogene, bHLH transcription factor)
- MYOF (myoferlin)
- NRIP1 (nuclear receptor interacting protein 1)
- NRP1 (neuropilin 1)
- PHLDA1 (pleckstrin homology like domain family A member 1)
- PIP (prolactin induced protein)
- PLAT (plasminogen activator, tissue type)
- PLAUR (plasminogen activator, urokinase receptor)
- PRKCH (protein kinase C eta)
- PTX3 (pentraxin 3)
- RGS4 (regulator of G protein signaling 4)
- S100A2 (S100 calcium binding protein A2)
- SPRED2 (sprouty related EVH1 domain containing 2)
- SPRY2 (sprouty RTK signaling antagonist 2)
- STC1 (stanniocalcin 1)
- STX1A (syntaxin 1A)
- TGFBR2 (transforming growth factor beta receptor 2)
- TLR4 (toll like receptor 4)
- TM4SF1 (transmembrane 4 L six family member 1)
- TUBB2A (tubulin beta 2A class IIa)
- UFM1 (ubiquitin fold modifier 1)

Gene list: LJP005 HS578T 3H-PD-184352-10
